Organism: Homo sapiens
Source: Enrichr library LINCS L1000 Chem Pert
Set type: genes differentially expressed after treatment with a drug or compound
Resource: https://clue.io/

Up-regulated or higher (82):
TBX10, ENC1, UBQLN2, AGR2, TAF4, IL12A, CACTIN, ITIH4, CEBPZ, C2orf72, KRT10, CPOX, ARL4A, EFR3B, NCOA3, ITGBL1, NR1H2, ITGA4, DDB2, CDK2AP1, C2orf68, NRF1, INPP4A, CUL5, COL2A1,
SLC27A3, CCDC30, FOXC2, COL4A3, AAGAB, STEAP1B, TUBB6, KLHL27, STXBP1, CD80, FAM163A, DGCR6L, NPAS2, ETV2, ACOX3, JMJD7, MEAK7, BMP3, THAP12, DDIT4, PRAMEF11, CLCN4, CTSE, COPS7B, C9orf40,
APOE, IFNA14, PTPRF, FOSL2, CDKN2A, BTF3P11, CYP4A11, ISYNA1, TAOK1, ATN1, FUBP1, NUP210, TBC1D9B, ALG12, AICDA, ELAVL2, GJB3, ITPR1, FDX1, IL16, KDM4A, MSX1, RSU1, FAM182B, CENPE,
ACTB, MRM2, COPS8, AASS, TGM2, EDEM1, DNAH3

Down-regulated or lower (62):
- UBE3C (ubiquitin protein ligase E3C)
- SOD2 (superoxide dismutase 2)
- SMNDC1 (survival motor neuron domain containing 1)
- CEP85 (centrosomal protein 85)
- ZNF783 (zinc finger protein 783)
- ZNF79 (zinc finger protein 79)
- RIMS2 (regulating synaptic membrane exocytosis 2)
- PLXNA1 (plexin A1)
- XBP1 (X-box binding protein 1)
- TNIP1 (TNFAIP3 interacting protein 1)
- RFPL2 (ret finger protein like 2)
- HLA-DPA1 (major histocompatibility complex, class II, DP alpha 1)
- SH3BP5 (SH3 domain binding protein 5)
- KIF14 (kinesin family member 14)
- PLXDC1 (plexin domain containing 1)
- CALM1 (calmodulin 1)
- PGRMC1 (progesterone receptor membrane component 1)
- CAMSAP1 (calmodulin regulated spectrin associated protein 1)
- SPPL2B (signal peptide peptidase like 2B)
- SLC3A2 (solute carrier family 3 member 2)
- ARID5B (AT-rich interaction domain 5B)
- DCUN1D4 (defective in cullin neddylation 1 domain containing 4)
- CASKIN2 (CASK interacting protein 2)
- EHMT1 (euchromatic histone lysine methyltransferase 1)
- CLDN7 (claudin 7)
- SCAND1 (SCAN domain containing 1)
- RFX1 (regulatory factor X1)
- TMEM267 (transmembrane protein 267)
- IPO13 (importin 13)
- ZNHIT6 (zinc finger HIT-type containing 6)
- ADA2 (adenosine deaminase 2)
- BMP7 (bone morphogenetic protein 7)
- BTBD8 (BTB domain containing 8)
- AURKA (aurora kinase A)
- SP110 (SP110 nuclear body protein)
- CD81 (CD81 molecule)
- FBXO11 (F-box protein 11)
- HEATR1 (HEAT repeat containing 1)
- CACNA1I (calcium voltage-gated channel subunit alpha1 I)
- SLC22A1 (solute carrier family 22 member 1)
- FAM120A (family with sequence similarity 120 member A)
- EXTL3 (exostosin like glycosyltransferase 3)
- RAI14 (retinoic acid induced 14)
- SPINK2 (serine peptidase inhibitor Kazal type 2)
- DOCK5 (dedicator of cytokinesis 5)
- SSTR3 (somatostatin receptor 3)
- AMH (anti-Mullerian hormone)
- SOX11 (SRY-box transcription factor 11)
- ZNHIT2 (zinc finger HIT-type containing 2)
- ATXN7L1 (ataxin 7 like 1)
- AGRN (agrin)
- ANKRD12 (ankyrin repeat domain 12)
- CLN3 (CLN3 lysosomal/endosomal transmembrane protein, battenin)
- RPL18 (ribosomal protein L18)
- CSNK1A1 (casein kinase 1 alpha 1)
- ALDH18A1 (aldehyde dehydrogenase 18 family member A1)
- NRAS (NRAS proto-oncogene, GTPase)
- CDKN1C (cyclin dependent kinase inhibitor 1C)
- B3GALT1 (beta-1,3-galactosyltransferase 1)
- NUSAP1 (nucleolar and spindle associated protein 1)
- FCGR2C (Fc gamma receptor IIc (gene/pseudogene))
- NPAS2 (neuronal PAS domain protein 2)

Gene list: CPC009 A549 6H-BRD-K18726304-10.0
